Gene set: PIGQ
Species: Homo sapiens
Database: Harmonizome dataset CM4AI KOLF21J CRISPRi Gene Perturbation Atlas
Description: phosphatidylinositol glycan anchor biosynthesis, class Q. This gene is involved in the first step in glycosylphosphatidylinositol (GPI)-anchor biosynthesis. The GPI-anchor is a glycolipid found on many blood cells and serves to anchor proteins to the cell surface. This gene encodes a N-acetylglucosaminyl transferase component that is part of the complex that catalyzes transfer of N-acetylglucosamine (GlcNAc) from UDP-GlcNAc to phosphatidylinositol (PI). Alternatively spliced transcript variants encoding different isoforms have been found for this gene. [provided by RefSeq, Jun 2012] (NCBI Entrez Gene Database, 9091)
Set type: gene perturbation
Association: gene-gene perturbation associations by differential expression of gene A following perturbation of gene B
Measurement: gene expression by RNA-seq

Increased expression (224):
PHOSPHO1, CEBPA, EVPL, TMPRSS4, CDC20B, SULT2A1, LRRC56, RDH8, WFDC10A, RRH, PCDHGA3, CAMK2B, OR2AJ1, ANGPTL6, GLP2R, RPS21-DT, H4C14, DRP2, VXN, CRYGB, SPRR1B, GPR52, HBA2, ADGRE1, FPR2,
CX3CL1, ACTRT1, SYCP2, CARD18, CARD16, TPBGL, HNF4A, PLVAP, FOXL1, HTR6, FAM90A26, XPNPEP2, TMEM176A, FOXR1, TNFSF10, PLXNB3, MYOM3, HCRTR2, RFPL3, OTUD6A, UBE2U, CYP4F12, SFTPB, ASB10, SIGLEC1,
NXPH3, TSGA13, PNMA5, RIMBP2, EPB42, PERM1, CCL5, FETUB, PLCH2, MAGEA8, LOC107986837, CLDN14, CCER2, SPI1, SPATA31C1, TFF2, PROZ, TREX2, GC, DOK7, GPX6, MSANTD5, RTL5, SPATA31G1, OR56B2,
PNMA6F, EXOC1L, MYMK, TEX13D, TEX46, DEFB131B, CATSPERZ, SPATA22, C15orf62, ABCA8, SH3TC1, PDE1B, GZMM, TPTE, TNFRSF19, CLDN9, CFAP99, PCDHB11, RHOXF2, MC1R, MYOC, PIWIL1, ABCB11, ASIC3, GPR84,
GPR83, OR10AG1, FAM131C, STARD6, PCK1, SPDYC, NKX2-6, TMEM72, GOLGA6B, EGR2, ABCA10, CARNS1, USP17L2, TEX12, GH1, CYP2C19, OR56B1, CETP, PRAP1, PTCRA, CHRNA2, DUOXA1, SYTL4, AGR2, SEC14L3,
IL12B, TMEM207, CXCR5, RETNLB, CST1, CSTA, EDN1, TCP11X2, TTC9B, ABCG8, CCL27, FHAD1, CFB, CCL19, ISL1, FCAR, HK3, TMEM156, ABCA4, MYL4, HMX3, KCNA7, LGALS2, LMX1A, MUC22,
CXorf58, GNRH2, NPIPA8, CLEC5A, CSHL1, SRD5A2, IL18R1, PHGR1, LRRC25, TGM6, UTS2R, AMDHD1, VMO1, FOXG1, GLRA3, SLC4A1, GDPD2, PFN3, PSG1, GPT, TPH1, CDH17, KIAA2012, MYC, METTL22,
CERS3, CFAP100, ITGB4, TXNRD1, PSMB6, DERPC, CPO, HINFP, FA2H, SPATA6, BAX, PATJ, ATP5MC1, RIOK2, BCAM, MOV10, DPY19L2, ZNF74, GRM4, COMMD10, E4F1, MEAK7, STT3A, ARL6, MCTS1,
ZKSCAN7, FBN3, PRH2, DEF8, MMP24, ARHGAP27, PCMTD1, CENPL, SPDYE2, SLC47A1, IL17RD, CORIN, LYRM9, CD63, ERBIN, NSUN6, IGSF8, CENPF, CAND2, KATNA1, RAB6B, RNF146, EXOC3, ZNF275

Decreased expression (86):
- HNRNPH1 (heterogeneous nuclear ribonucleoprotein H1)
- FNDC7 (fibronectin type III domain containing 7)
- ATP8B4 (ATPase phospholipid transporting 8B4 (putative))
- FANCL (FA complementation group L)
- RNF103 (ring finger protein 103)
- ALPK2 (alpha kinase 2)
- B3GALT2 (beta-1,3-galactosyltransferase 2)
- ATP2A1 (ATPase sarcoplasmic/endoplasmic reticulum Ca2+ transporting 1)
- SERTM1 (serine rich and transmembrane domain containing 1)
- LEP (leptin)
- MIXL1 (Mix paired-like homeobox)
- PRSS22 (serine protease 22)
- NFE2 (nuclear factor, erythroid 2)
- EPSTI1 (epithelial stromal interaction 1)
- XCL1 (X-C motif chemokine ligand 1)
- SLC4A9 (solute carrier family 4 member 9)
- SERPINE1 (serpin family E member 1)
- GARIN1A (golgi associated RAB2 interactor 1A)
- FLACC1 (flagellum associated containing coiled-coil domains 1)
- C9orf78 (chromosome 9 open reading frame 78)
- MYEOV (myeloma overexpressed)
- CINP (cyclin dependent kinase 2 interacting protein)
- ARMCX5-GPRASP2 (ARMCX5-GPRASP2 readthrough)
- GATA4 (GATA binding protein 4)
- ACP7 (acid phosphatase 7, tartrate resistant (putative))
- CLDN5 (claudin 5)
- ZNF436 (zinc finger protein 436)
- DDX43 (DEAD-box helicase 43)
- CLEC20A (C-type lectin domain containing 20A)
- COX14 (cytochrome c oxidase assembly factor COX14)
- RSPH10B (radial spoke head 10 homolog B)
- DCLK1 (doublecortin like kinase 1)
- FAHD2A (fumarylacetoacetate hydrolase domain containing 2A)
- GOLGA8R (golgin A8 family member R)
- TMEM150B (transmembrane protein 150B)
- RHCE (Rh blood group CcEe antigens)
- PCDHGA6 (protocadherin gamma subfamily A, 6)
- UPK1B (uroplakin 1B)
- FRMPD2 (FERM and PDZ domain containing 2)
- ZNF316 (zinc finger protein 316)
- TRAM1L1 (translocation associated membrane protein 1 like 1)
- TMOD1 (tropomodulin 1)
- NAGA (alpha-N-acetylgalactosaminidase)
- RLN1 (relaxin 1)
- FNDC5 (fibronectin type III domain containing 5)
- TBXA2R (thromboxane A2 receptor)
- TTC23L (tetratricopeptide repeat domain 23 like)
- DIAPH3 (diaphanous related formin 3)
- TNFRSF25 (TNF receptor superfamily member 25)
- OTUD5 (OTU deubiquitinase 5)
- PHKG1 (phosphorylase kinase catalytic subunit gamma 1)
- SMIM38 (small integral membrane protein 38)
- SEZ6L2 (seizure related 6 homolog like 2)
- ZDHHC17 (zDHHC palmitoyltransferase 17)
- SSC5D (scavenger receptor cysteine rich family member with 5 domains)
- TMEM51 (transmembrane protein 51)
- LEPROT (leptin receptor overlapping transcript)
- TMEM9B (TMEM9 domain family member B)
- KAT14 (lysine acetyltransferase 14)
- ADGRB1 (adhesion G protein-coupled receptor B1)
- FMO4 (flavin containing dimethylaniline monoxygenase 4)
- CASP6 (caspase 6)
- ZDHHC22 (zDHHC palmitoyltransferase 22)
- ZNF83 (zinc finger protein 83)
- FAH (fumarylacetoacetate hydrolase)
- BCLAF1 (BCL2 associated transcription factor 1)
- ZNF776 (zinc finger protein 776)
- TSG101 (tumor susceptibility 101)
- CHCHD10 (coiled-coil-helix-coiled-coil-helix domain containing 10)
- C13orf42 (chromosome 13 open reading frame 42)
- NIPA1 (NIPA magnesium transporter 1)
- TMEM198 (transmembrane protein 198)
- GRPEL2 (GrpE like 2, mitochondrial)
- MLLT3 (MLLT3 super elongation complex subunit)
- TIAM1 (TIAM Rac1 associated GEF 1)
- ZMAT3 (zinc finger matrin-type 3)
- UBE2J2 (ubiquitin conjugating enzyme E2 J2)
- ALDH5A1 (aldehyde dehydrogenase 5 family member A1)
- CCND3 (cyclin D3)
- FAM222A (family with sequence similarity 222 member A)
- SPINK1 (serine peptidase inhibitor Kazal type 1)
- AOAH (acyloxyacyl hydrolase)
- ITIH6 (inter-alpha-trypsin inhibitor heavy chain family member 6)
- GLB1L (galactosidase beta 1 like)
- AKAP9 (A-kinase anchoring protein 9)
- ADAP2 (ArfGAP with dual PH domains 2)
